Gene set: Alzheimer Disease Up-Regulated Genes In CA1 Area Of Hippocampus Colangelo PMID12391607
Species: Mus musculus
Database: Enrichr library HDSigDB Mouse 2021
Study: PMID:12391607
Set type: gene signatures collected for Huntington's disease research
Resource: https://www.hdinhd.org/

Genes (16):
- Ptgs2 (prostaglandin-endoperoxide synthase 2)
- Nfkb2 (nuclear factor of kappa light polypeptide gene enhancer in B cells 2, p49/p100)
- Tnfaip2 (tumor necrosis factor, alpha-induced protein 2)
- Cd83 (CD83 antigen)
- Cebpb (CCAAT/enhancer binding protein beta)
- Pdcd5 (programmed cell death 5)
- Fas (Fas cell surface death receptor)
- Daxx (Fas death domain-associated protein)
- Ccl2 (C-C motif chemokine ligand 2)
- App (amyloid beta precursor protein)
- Ccl20 (C-C motif chemokine ligand 20)
- Pla2g4a (phospholipase A2, group IVA (cytosolic, calcium-dependent))
- Ctsc (cathepsin C)
- Il1a (interleukin 1 alpha)
- Il1b (interleukin 1 beta)
- Erbb2 (erb-b2 receptor tyrosine kinase 2)
